CSNK2A1 knockdown 96h A375
Homo sapiens, Enrichr library L1000 Kinase and GPCR Perturbations

Set type: genes differentially expressed after knockdown, knockout, mutation or overexpression of the named gene
Resource: https://clue.io/

Up-regulated or higher (300):
ABCA2 ACOX3 ADAM10 ADAM22 ADAMTS20 ADARB2 ADCK2 ADCY10 ADGB ADGRV1 AFAP1 AFF1 AKAP6 AKT1 ALX3 AMBRA1 ANKRD36BP2 AP4E1 ARHGAP35 ARMC9 ASIC4 ATP1B4 BPESC1 BRAF BTN2A3P
C14orf93 C22orf46P C5AR2 CABP5 CACNG2 CATR1 CCDC144A CCDC92 CDC5L CDH20 CELSR1 CEP162 CERNA1 CFAP43 CFAP68 CHD2 CHRNA4 CHRNB4 CLCN6 CLEC4E CNGB1 CNOT4 CNTNAP3B CORIN CROCCP3
CSF2RA CTAGE1 CTAGE11P CYLC2 CYSLTR1 DDR1-DT DELEC1 DHX34 DIAPH2-AS1 DIAPH3 DKFZP434C153 DLGAP1 DLGAP2 DLX4 DMC1 DNAJC28 DNM2 DYNC2I1 ELOA2 ENTREP3 EPM2A EPN2 ERBB3 ERC1 ETV2
EXOSC1 EZH1 FAABTP FAM135A FAM13C FAM186A FAM224A FAM234B FCAR FCGR1A FETUB FLJ11292 FLJ13224 FLJ20712 FLJ21369 FOXB1 FRS3 FTH1P5 GALK2 GCM2 GLP2R GNAO1 GNB5 GNRH1 GPER1
GPR135 GPR75 GPR85 GRM7 GTPBP10 H2AC16 HCRT HCRTR1 HMHB1 HTR1D IFNA14 IFNA2 IFNA5 IFNW1 IL12B IL17A INCENP INTS3 INVS JHY KCNA3 KCNJ3 KDM8 KIAA1549L KIR3DX1
KLRA1P KLRC4 KNL1 KRTAP4-7 LAMB4 LAP3 LARGE1 LATS1 LBX1 LGMN LINC00474 LOC100093698 LOC100131825 LOC100287387 LOC100287590 LOC100294145 LOC100505960 LOC100507164 LOC257152 LOC389906 LOC57399 LOC647070 LRRC37BP1 MAG MAGEB3
MAGEB4 MAGIX MAP3K12 MCF2L2 MECP2 MEN1 MFAP3L MGC13053 MGC4859 MLL4 MLNR MOCS1 MROH9 MSH3 MSH4 MTAP MTMR7 MTOR MTRF1L MYEF2 MYO7B MYT1L NAG18 NAGA NDUFAF7
NEURL1 NIPSNAP3B NOX3 NPY2R NRXN2 NRXN3 OR2B2 OR2B6 OR2W1 OR7E24 P2RX6 PAFAH1B2 PCDH11X PDE12 PDE6C PDPR PHF8 PHLPP1 PHLPP2 PIWIL1 PLA2G15 PLA2R1 PLEKHM2 PLOD3 PPARA
PPEF2 PPP2R2B PPP4R2 PRKG1 PRO2012 PTGDR RAB40A RAB9BP1 RAG2 RALGPS1 RARB RARS2 RBMXL2 RDH5 RFX3 RGS11 RNF31 RPS14 S100A13 S100A6 S1PR5 SACK1E SCARB1 SCN4A SCN8A
SIK2 SLC19A3 SLC19A4P SLC25A21 SLC4A10 SLCO1A2 SMC3 SNX13 SOX30 SP4 SPATA31C2 SPATA31F2P SPICE1 SPOCK3 SPTLC2 STAMBPL1 STXBP5L SYCE1L TAAR3P TAF7L TAFAZZIN TAPT1 TAS2R8 TBC1D22B TBC1D29P
TBC1D30 TCL6 TEX41 THRA TIGD6 TLL1 TMC7 TMEM212 TMOD2 TNP2 TOPBP1 TRBV10-2 TRIM3 TRIM48 TRPC3 TRPC5 TSC2 TTTY2 TYRO3 UBAP2L UNC5C UPK2 URB1 USP27X VAC14
VENTXP1 VHL VPS50 VPS53 XYLB YLPM1 ZBTB33 ZMIZ1 ZNF135 ZNF157 ZNF205-AS1 ZNF221 ZNF225 ZNF234 ZNF235 ZNF287 ZNF385D ZNF460 ZNF484 ZNF609 ZNF695 ZNF780B ZNF81 ZSWIM8 ZZEF1

Down-regulated or lower (300):
ACOT11, ADAMTS6, ADAMTSL2, ADM2, ADRA1D, ADRB3, AMHR2, ANGPT4, ANKRD49, AP5S1, ARL1, ARR3, ART1, ASAP1-IT1, ASMT, ATF6, ATG5, ATP5MC2, AZGP1P1, BBS10, BCL10, BNIP1, BORCS6, BRD7P3, BRF1,
C14ORF56, C2CD2L, CACNA1B, CACNA1I, CASR, CCIN, CCT8L2, CCZ1, CDCA4, CDH15, CEACAM3, CEACAM4, CER1, CHAT, CHRM4, CHRNB2, CHRND, CLCN1, CNOT9, COL14A1, COL19A1, COPE, COX11, CRYBA4, CRYBG2,
CSF2, CT62, DBT, DCAF4, DDO, DENND6B, DIO3, DKFZP434A062, DNPEP, DTX2P1-UPK3BP1-PMS2P11, DUS2, DUX4L8, DYRK1B, EDA, EEF1AKMT2, EHMT1, EIF4E2, EPO, ESRRB, EXOSC7, FAM106A, FASTKD2, FGF22, FSTL4, FZD8,
G3BP1, GABRQ, GALR3, GDF11, GEMIN7, GGTLC2, GH2, GJA8, GLP1R, GLRX3, GMEB1, GNAI1, GNAI3, GPN1, GPR32, GPR45, GPR50, GRK1, GRM2, GTF2A2, GTPBP8, GUCA1B, H2BC11, HCG9, HDAC2,
HES2, HEYL, HFE, HLA-DOA, HPSE2, HRH2, HTR4, HTR6, IGHMBP2, IL12A, INE1, INKA2, INSL6, IRS4, KCNA10, KCNH1, KCNJ5, KCNQ4, KDM5B, KHDC4, KIR2DL1, KIR2DS1, KIR2DS3, KIT, KLHL1,
KLHL29, KREMEN2, KRT19P2, KRT33A, KRTAP2-4, KRTAP5-8, KRTAP5-9, KSR1, KXD1, LGI2, LIMK1, LINC01565, LINC02249, LOC100129648, LOC100507424, LOC644450, LOC729164, LOC79999, LOC80054, LRRC40, LY6G6E, MAP7D3, MAPKAPK5-AS1, MASP1, MATN1,
MBL1P, MC3R, MED21, METAP2, MFAP3, MKRN2, MNAT1, MOS, MRPL39, MRPS12, MRPS2, MTNR1B, MUC8, MYCBP, NDST4, NECTIN1, NIPSNAP1, NR5A1, NR6A1, NUDT18, NYX, ODAD2, ODF1, OPN1SW, OPRD1,
OPRL1, OR10J1, OR7A17, ORC4, OSBPL7, P2RX2, PAK4, PAPPA2, PARP2, PAX1, PCCB, PCDHA5, PCDHA9, PCDHGB5, PEX3, PFKFB4, PGAM1, PGK2, PIWIL2, PKP1, PLCB2, PLSCR2, PMF1, PMS2P3, POLDIP3,
POLR2D, POLR3F, POU2F2, POU3F1, POU6F1, PPCDC, PRAMEF12, PRDM11, PRDM4, PSMA5, PSORS1C1, PTGER1, PTRH2, PUS7L, RAE1, RALA, RASGRF1, RBBP9, RBMX2, RDH8, RFX1, RHO, RLIG1, ROBO4, RPA2,
RPL21, RPL23A, RPL27, RPL30, RPL39, RPL41, RPL7A, RPLP1, RPS12, RPS15, RPS15A, RPS18, RPS24, RPS29, RPS6, RPSA, RRN3P1, RSPH6A, S100A5, S1PR2, SAA3P, SIGLEC7, SLC12A4, SLC13A4, SLC16A8,
SLC25A42, SLC66A3, SLC6A16, SLC9A3, SMIM7, SNU13, SNX16, SNX6, SPAG11A, SPAG7, SPART, SRCAP, SRP19, SSTR4, SSX3, SSX5, STAM2, STAMBP, STK38, TARBP2, TESPA1, TEX28, THAP3, THOC5, TMCO1,
TNP1, TNPO2, TNXB, TPSG1, TRAF2, TRGV5, TUB, TUBA1C, UBE2N, ULBP2, VPS33A, VRTN, WDR48, WDR62, WSCD2, YIF1B, YIPF2, YJU2B, ZCCHC4, ZCWPW1, ZFP30, ZKSCAN3, ZNF44, ZSCAN12, ZSCAN32
